# 4-mu-8C

Organism: Homo sapiens
Source: Harmonizome dataset LINCS L1000 CMAP Chemical Perturbation Consensus Signatures
Set type: small molecule perturbation
Association: gene-small molecule associations by differential expression of gene following small molecule perturbation
Measurement: gene expression by L1000 assay

Increased expression (1):
- PAK1 (p21 (RAC1) activated kinase 1)

Decreased expression (4):
LAMA3 PDK1 SLC2A1 ALDOC
